Organism: Homo sapiens
Source: Enrichr library LINCS L1000 Chem Pert
Set type: genes differentially expressed after treatment with a drug or compound
Resource: https://clue.io/

Up-regulated or higher (57):
ADAM20, AK1, AKR1C3, ALPK1, ANKRA2, ANO10, AP2S1, APAF1, APOA1, APOE, ARHGAP11A, BRMS1, C5, CACNA1D, CAPZA2, CARD8, CCHCR1, CDC45, CFLAR, CNOT8, COCH, DAPK2, DCAF11, DDX28, DDX31,
DICER1, FAM131B, FOXC2, GNAZ, HEMK1, HNRNPA3, IL22RA1, IL6ST, INHBE, JMJD7, KDM4A, KLHL20, KRT31, LILRB3, LOC145678, MBTPS1, NR4A2, NUBP2, PARD3, PLPBP, PPFIBP2, PPIA, PRDM4, PTMA, RTN3,
TCF12, TM9SF3, TRIB1, UBE2C, WEE1, YWHAH-AS1, ZWINT

Down-regulated or lower (80):
- DAXX (death domain associated protein)
- NPC1 (NPC intracellular cholesterol transporter 1)
- CACNB1 (calcium voltage-gated channel auxiliary subunit beta 1)
- ACOT7 (acyl-CoA thioesterase 7)
- IFRD1 (interferon related developmental regulator 1)
- NRAS (NRAS proto-oncogene, GTPase)
- SLC35F2 (solute carrier family 35 member F2)
- CTTN (cortactin)
- FOXF1 (forkhead box F1)
- DENR (density regulated re-initiation and release factor)
- ACTB (actin beta)
- BCL2L10 (BCL2 like 10)
- CDC25B (cell division cycle 25B)
- AKIRIN2-AS1
- BAD (BCL2 associated agonist of cell death)
- HIP1R (huntingtin interacting protein 1 related)
- FCER1G (Fc epsilon receptor Ig)
- FEZ2 (fasciculation and elongation protein zeta 2)
- ADRB3 (adrenoceptor beta 3)
- CCL5 (C-C motif chemokine ligand 5)
- NPRL2 (NPR2 like, GATOR1 complex subunit)
- ARHGAP25 (Rho GTPase activating protein 25)
- KLHL21 (kelch like family member 21)
- COQ8A (coenzyme Q8A)
- PUM2 (pumilio RNA binding family member 2)
- HROB (homologous recombination factor with OB-fold)
- CCL18 (C-C motif chemokine ligand 18)
- CUL9 (cullin 9)
- HIRA (histone cell cycle regulator)
- AQP1 (aquaporin 1 (Colton blood group))
- CPNE1 (copine 1)
- EHMT1 (euchromatic histone lysine methyltransferase 1)
- DHRS2 (dehydrogenase/reductase 2)
- CHKA (choline kinase alpha)
- RAC2 (Rac family small GTPase 2)
- FERMT2 (FERM domain containing kindlin 2)
- ATXN7L1 (ataxin 7 like 1)
- IL4R (interleukin 4 receptor)
- ZMYM2 (zinc finger MYM-type containing 2)
- ADK (adenosine kinase)
- STAT5B (signal transducer and activator of transcription 5B)
- DAG1 (dystroglycan 1)
- NGRN (neugrin, neurite outgrowth associated)
- SMNDC1 (survival motor neuron domain containing 1)
- PTK2B (protein tyrosine kinase 2 beta)
- PCM1 (pericentriolar material 1)
- CDKL5 (cyclin dependent kinase like 5)
- C2 (complement C2)
- ATP6V0A2 (ATPase H+ transporting V0 subunit a2)
- CYB5R1 (cytochrome b5 reductase 1)
- PSMD10 (proteasome 26S subunit, non-ATPase 10)
- EPHA2 (EPH receptor A2)
- FTSJ1 (FtsJ RNA 2'-O-methyltransferase 1)
- CGREF1 (cell growth regulator with EF-hand domain 1)
- ARID3B (AT-rich interaction domain 3B)
- G3BP1 (G3BP stress granule assembly factor 1)
- CDC42EP2 (CDC42 effector protein 2)
- CD163 (CD163 molecule)
- TXNRD1 (thioredoxin reductase 1)
- EGFR (epidermal growth factor receptor)
- CSF1 (colony stimulating factor 1)
- GATA2 (GATA binding protein 2)
- GATA3 (GATA binding protein 3)
- HESX1 (HESX homeobox 1)
- CAMK2B (calcium/calmodulin dependent protein kinase II beta)
- LAMP5 (lysosome associated membrane protein 5)
- SKIC2 (SKI2 subunit of superkiller complex)
- ERG28 (ergosterol biosynthesis 28 homolog)
- RPN1 (ribophorin I)
- GM2A (ganglioside GM2 activator)
- DIAPH1 (diaphanous related formin 1)
- BCR (BCR activator of RhoGEF and GTPase)
- ATP5MJ (ATP synthase membrane subunit j)
- NOP14-AS1 (NOP14 antisense RNA 1)
- HSPB1 (heat shock protein family B (small) member 1)
- DFFA (DNA fragmentation factor subunit alpha)
- SOX11 (SRY-box transcription factor 11)
- RECK (reversion inducing cysteine rich protein with kazal motifs)
- FDFT1 (farnesyl-diphosphate farnesyltransferase 1)
- AP3S2 (adaptor related protein complex 3 subunit sigma 2)

Gene list: CPC015 HT29 6H-mitomycin c-10.0
